Gene set: Metallo-Endopeptidase Neprilysin White Preadipocytes GSE117270 2
Species: Homo sapiens
Database: Enrichr library RNAseq Automatic GEO Signatures Human
Study: GSE117270
Set type: genes differentially expressed between conditions of a GEO RNA-seq study

Up-regulated or higher (249):
ABC7-42404400C24.1 ABHD4 AC002398.9 AC108938.5 ADARB1 ADGRE5 ADRA2A AFF3 AKR1B10 AL135787.1 AL589743.1 ALDH2 AMIGO3 ANGPTL1 ANKRD20A5P ANKRD30B ANKRD44 ANKRD6 ANOS1 ANTXR2 AP1AR ARHGAP1 ARHGAP25 ARHGEF28 ATP11A
ATP1B1 ATP6AP1 BAIAP2L1 BAMBI BBS5 BDNF C1orf198 C3orf80 C5orf63 C8orf33 CACNA1H CADM1 CALD1 CCL3 CCPG1 CD55 CDC37L1 CDC42EP1 CDH2 CDKN2B CERKL CERS4 CFAP410 CH507-42P11.8 CHN2
CHRM2 CHST1 COLEC11 COMT CPVL CRIM1 CUX1 CYP4F35P DAPK1 DCLK2 DCTN1 DDR1 DOCK8 DSC3 DUXAP9 EGFL7 EIF4EBP3 EMC10 EMC3 FAM177A1 FAM234A FAM43A FAT3 FBXO17 FGF9
FIGN FKBP4 FOXF1 GABARAPL1 GABRA5 GADD45A GALNT10 GATA2 GATA6 GCLC GLRX GNAO1 GPC1 GPC4 GRIK2 GSDME GULP1 H3C14 H3C15 HACD1 HCN2 HEG1 HMCES HOXA11 HOXA3
HSD17B12 HSPA1B HSPB1 HSPB8 IFITM10 IGFBP7 IGSF10 ITFG1 ITGA2 ITGA4 KCNE4 KCNMA1 KCP KCTD1 KIF17 KRT18 LACTB LAMA4 LARP4 LIMS4 LINGO2 LMF1 LPAL2 LRRN2 MAB21L2
MAFK MAP1LC3B MAPK8IP2 MARVELD1 MEIS1 METTL21A MEX3B MFGE8 MYH10 MYRF NAGPA NALCN NAV3 NBEAP3 NCDN NEO1 NHERF2 NKX2-3 NPTXR NR3C2 NRXN2 NSG1 NXPH3 NXPH4 OLR1
OPRL1 OXTR P3H2 PALS2 PBX3 PCDH1 PCDHB14 PCDHB4 PET117 PFKFB2 PGRMC2 PIERCE1 PIGX PKD2 PLG PLPP1 PLPP7 PMS2P6 PRH1-PRR4 PRKACB PRKCZ PRRG1 PTMS PYGL PYURF
RASIP1 RCAN1 RFK RFTN1 RGS7BP RHOBTB3 RP11-111F5.5 RP11-309L24.4 RPH3AL RTN4 S1PR5 SCAMP1 SCG2 SDR42E1 SH2D5 SH3BGR SH3KBP1 SH3TC1 SIK1 SLC1A5 SLC22A5 SLC24A3 SLC2A5 SLC38A12 SLC49A4
SLC4A4 SLC7A11 SMPD1 SNORC SNX25 SRD5A1 SSTR1 STIM1 STT3B STX16-NPEPL1 SUGT1P3 SYDE2 SYNPO2 SYPL2 SYT15 TBPL2 TCEAL4 TCF21 TEX2 TFAP2A THBS2 TMEM130 TMEM154 TMEM187 TMEM245
TMEM33 TMEM52B TMEM59 TNFRSF21 TNIK TOB1 TOR3A TP53I11 TP53I3 TRIL TRIM16L TSPAN9 TVP23B TXNRD1 USP54 VEGFC VSTM2L WNK4 WNT4 WSB2 ZBTB18 ZBTB20 ZFPM2 ZNF3

Down-regulated or lower (250):
METRNL, A4GALT, NBPF26, FNTB, CXCL12, CPED1, IER5, RPL7P1, SERTAD2, CEP192, H6PD, DCN, LGALS3, APAF1, AEBP1, TNC, FBLN1, GLI3, IRS1, OAF, RALGPS1, TWIST1, TWIST2, EPB41L3, ANKMY1,
RP11-235E17.2, AC027612.6, BZW2, FN1, DERA, GLUL, DPP9, QTMAN, CEP112, SASH1, FRMD6, TGFBR2, NHSL2, TLCD5, LMNB2, KRTAP1-5, TTLL4, NAV2, TNFAIP8, ARSJ, F3, BACH1, TTL, ZNF385D, TSPAN5,
KITLG, PRSS12, E2F5, NGF, EHD4, RP11-619A10.1, SLC17A5, RASA2, ARHGAP21, RGMB, CECR7, MSX1, AC241377.1, CYB5R4, KLF3, PLA2R1, LCTL, SEPTIN8, ADAMTS1, CRABP2, WDFY2, NIN, BLTP2, GASK1B, TSSC2,
FCHSD1, PRRX1, CH17-64J14.4, ZNF106, CD109, NSD2, SIN3A, SNX7, LRP11, PCDHGB5, DBN1, RP11-423H2.1, COL6A2, SCARA3, GLOD4, PBX1, TEF, CELF2, QARS, SH3BP2, FZD1, AOX1, CREB3L2, CAV1, PRICKLE1,
KLHL2, SIX4, IL1R1, VRK3, MYO18A, ADPGK, SLC37A3, MOB3C, ARHGEF10, NEDD4, CIART, TUBB, MYO1B, PLCL2, LPIN3, ARAP1, LRRC15, METTL3, ZNF841, BMPER, HOXD4, SERPINF1, MAP3K7CL, TUBA1A, CUL9,
SCGB3A2, HDAC3, TBC1D2B, CALHM2, SERPINB2, MAPKAPK3, STARD13, CLNS1A, SMTN, LRRN3, JMJD1C, S1PR2, SNX21, RAB3B, SLIT2, ADGRL4, BAG2, PALM2AKAP2, TTN, LGR4, DAAM2, CNOT12, CITED2, PTGES, CLDN11,
MFHAS1, ANPEP, PLK2, HMGA1, IGF2BP1, EMP2, ACSM2B, OLFML3, EPHA4, CD44, LY75, FAM20C, SIX1, CSTF2T, RBPJ, C12orf75, SLC5A3, COLEC12, PHLDB1, SUGP2, SQOR, GFRA1, UGCG, AMOTL1, QRICH1,
FMOD, PTPRF, ARNT, GALNT5, POLR2B, SIM1, ZCCHC24, TTC7A, ZEB2, CLMP, NUMA1, PTPN13, GAB2, AL513122.1, KMT2A, ENPP2, XPNPEP1, BANK1, C4A, LAMA2, WSB1, EVL, ZNF20, ALMS1, CMB9-22P13.1,
MMP1, SMARCD1, EEIG1, PDGFRA, NUMB, TRIOBP, GPD2, NTM, PISD, ITPR3, MLH3, CAPG, RP11-641D5.1, TLN2, ZNF217, FOXO3, ABI3BP, LTBP2, STK36, TBC1D9, GTF2H2C, THAP12, MME, GRIN2D, CDCA7L,
RSF1, VIM, EMP1, SOX9, TRIO, DSEL, TBX15, TMEM119, CPNE1, PPFIBP1, PTPRG, TTLL3, PCDH7, S100A4, DOP1B, NTNG1, SESTD1, GJA1, MMS19, ARHGEF19, NBPF25P, RPA1, PCOLCE, COL6A1, C1R
